Organism: Homo sapiens
Source: Harmonizome dataset LINCS L1000 CMAP Chemical Perturbation Consensus Signatures
Set type: small molecule perturbation
Association: gene-small molecule associations by differential expression of gene following small molecule perturbation
Measurement: gene expression by L1000 assay

Increased expression (3):
- CDCA4 (cell division cycle associated 4)
- SNAP25 (synaptosome associated protein 25)
- MAMLD1 (mastermind like domain containing 1)

Decreased expression (4):
E2F2, TCTA, RBM34, XPO7

Gene set: GSK-4112
